ADGRE2
Homo sapiens, Harmonizome dataset LINCS L1000 CMAP CRISPR Knockout Consensus Signatures

adhesion G protein-coupled receptor E2. This gene encodes a member of the class B seven-span transmembrane (TM7) subfamily of G-protein coupled receptors. These proteins are characterized by an extended extracellular region with a variable number of N-terminal epidermal growth factor-like domains coupled to a TM7 domain via a mucin-like spacer domain. The encoded protein is expressed mainly in myeloid cells where it promotes cell-cell adhesion through interaction with chondroitin sulfate chains. This gene is situated in a cluster of related genes on chromosome 19. Alternatively spliced transcript variants encoding multiple isoforms have been observed for this gene. [provided by RefSeq, Aug 2012] (NCBI Entrez Gene Database, 30817)

Link: https://ncbi.nlm.nih.gov/gene/30817
Set type: gene perturbation
Association: gene-gene associations by differential expression of gene A following perturbation of gene B
Measurement: gene expression by L1000 assay

Increased expression (248):
MAP7, RPS4Y1, FASN, IMPA2, AZGP1, DNAJA3, HOPX, RAPSN, CXCL12, QPCT, RAP1GAP2, POLR2L, S100A8, ZBTB18, KDM5D, CST3, HOXC6, S100A4, CILP, APMAP, CLU, TPSAB1, RXRA, PTK2B, LTF,
FGFR3, RUFY3, DPYSL2, PLXNC1, SPINK2, PDGFRL, RAB25, ABCB6, PCP4, EEF1A2, KCNE4, FCER1A, CXCL9, XYLT1, CRIP1, DNMT3B, DGKZ, CDS1, PHACTR2, ITGAE, GRAMD4, GINS1, TTC39A, AKAP8, LMNB2,
ESR1, NNMT, FXYD6, ASPN, PSRC1, ALDH3A2, DCLK1, CD36, GPX3, IDH2, ESRP2, PILRB, PPP1R3C, OLFM1, NOTCH2, TM7SF2, PCLAF, GAMT, ENPP1, ACADVL, FADS1, LIN28A, NOTCH2NLA, APOA2, NRGN,
MB, CRIP2, CPB1, NISCH, VCAN, TBC1D9, PAFAH1B3, EIF1AY, SCD, SLC37A4, EXPH5, CPE, DPYSL3, AEBP1, RNASE2, SIRPA, EFHD2, ANXA6, AMD1, KIAA0930, PAXIP1, DVL1, GATA2, DAPK1, LAMP5,
VAV3, FLRT3, INSIG1, LYZ, COL10A1, SAE1, AKAP7, PROM1, NQO2, FCN1, PRKACB, EML3, AMH, EPHA4, BEX1, CD99, TBC1D16, MANSC1, DCXR, RAB3B, GAS1, NFATC3, TNNT1, PRC1, CROCCP2,
AKT1, EIF5A, TARDBP, OGDH, LGR4, CCDC92, HIP1, PLN, SPOCK1, ELAC2, ENC1, TFF3, MN1, COMP, LDOC1, UBE2M, EPHB6, AURKB, CEP43, ATP2A3, HMGN5, PDZK1, GSE1, CTBP2, NPM3,
NOTCH1, ASCL1, DDX3Y, APOA1, ESRP1, NSMF, ELN, CFP, KIF1B, NANOG, ZNF329, LGALS2, SCGN, RCAN2, SC5D, NOVA1, ZDHHC11, CRISP3, SCAND1, H2AX, HNRNPA3, NHERF1, HMGB3, CXCL14, ARHGAP29,
FBXL5, BSCL2, EMP3, PTPN13, RNH1, UGDH, SLC3A1, CYP2A6, CRYM, CUX2, LGALS1, TSPAN13, ERG, DDX39A, AKR1B1, ACAD8, ASRGL1, DHCR24, KIAA0513, ELP5, NBPF10, TSPO, ARG1, NFKBIE, KANK1,
ZNF264, TNFRSF25, THBS4, PPP1R1A, PLCB3, MRPL12, ADCY1, MBOAT7, DPM3, LIG1, IPO9, NPY1R, SERPINF1, NADK, PROCR, HS3ST1, BCAT2, DNMT1, CAMP, LST1, SHMT1, NR2F1, PRKCB, LRP8, CALCA,
SNCA, USP9Y, CASP2, LOXL1, CCNL2, SYNE2, PCMTD2, ETS2, MSL2, DEAF1, HOXB2, SELENOW, SLC27A5, FAM234B, TMT1A, ICMT, CYBA, KAZN, S100A12, ITGA2B, VAMP1, DCN, CBX6

Decreased expression (249):
IFI27, HSPA1A, CXCL8, IFIT1, TNFSF10, GPRC5A, LAMP3, FCGBP, MX1, IFIT3, RNF167, XIC, NEDD9, MAGEA3, IFI44, COG7, TM4SF1, RGCC, CCN2, ISG15, DRC9, HSPA2, IFI44L, OAS2, CXCL1,
LAMC2, BTG3, ANXA1, RELB, ATF3, HSPH1, KRT17, IFI6, TUBB2B, CXCL5, LGALS13, IKBKE, ASS1, CNOT4, ID3, ISG20, S100A2, MMP12, MT2A, MT1G, EFEMP1, SULT1C2, IL7R, FABP5, TGFBI,
LYPD1, GRAMD2B, TFRC, CD40, HSPD1, PDLIM4, BCAT1, OXTR, FXYD5, CTSC, MMP10, TOX, ARID5B, GABRP, DNAJB9, PDLIM1, MT1X, CRABP1, RCAN1, ROBO1, CXCL2, SLPI, TMEM100, NES, SRGN,
PRKCA, GPR137B, COCH, ENTPD1, HOXD3, DKK1, ALOX5AP, CAV2, ASNS, DEFB1, SSX1, CSRP2, LRRN3, GARRE1, PSMB8, OASL, GRB7, RTP4, JUNB, SLC7A11, UPP1, DAXX, RBKS, IFIH1, BIRC3,
SLC12A2, SAMD9, MDK, CNN3, GPM6B, SERPINE1, IL1B, TSPAN8, MAGEA12, PRAME, CD59, ARMCX3, IFI16, LITAF, REG1A, TNFAIP3, PEG10, KRT5, CCL22, CD53, MAL, CAST, PMAIP1, LBH, HOMER1,
FOXF2, CLIC5, RAP1B, TRIM29, ALCAM, TMEM140, CHAC1, COG5, SLC26A3, AQP3, ARHGEF3, CHN1, MCL1, HSP90AA1, IFIT2, KRT81, ELL2, PLAT, SELE, CX3CL1, CCL20, PARP12, ETHE1, CD55, LCP1,
VGLL4, SEMA3A, PLCE1, MICB, STC2, ACP5, PI3, HAND2-AS1, RAB21, SLC6A14, ABCG2, A2M, SP100, KRT13, MT1H, CYP1A1, CTTN, MAGEA1, EMP1, CFI, MT1F, MT1HL1, IL6, HSD11B2, GDI2,
SNAPC1, CCL17, MYO1C, PRSS21, KRT14, KCNJ2, DMBT1, MMP19, JCHAIN, OAS1, ADORA2B, AIM2, ALDH1A2, PEX2, MAB21L2, NBR1, CCL4, ATP10B, ADPRM, CEMIP, SLC35A3, HSPA8, LGALS3BP, BTG1, FXYD3,
MYO1B, SNX11, RTCA, GATA6, FKBP11, PLGRKT, CXCL13, FABP1, HEY1, KDM5A, PITX3, LAPTM4B, RNASET2, STAC, UBE2J1, CD74, HERC6, MTIF2, KLHL24, RGS2, HNMT, CH25H, SLAMF1, DDIT3, CLEC2D,
PIGR, IFITM1, KRT15, EGR2, TAGLN2, LY96, PRR16, INHBB, CSRP1, TIPARP, FEZ2, MXI1, ABHD4, SERPINB1, BCL10, LEPROT, RSL1D1, POLDIP2, INPP4B, CYP1B1, COL15A1, ITGAV, P4HA2, ANO1
